Set: Idarubicin (hydrochloride)_HS-578T
Species: Homo sapiens
Database: Harmonizome dataset Tahoe Therapeutics Tahoe 100M Perturbation Atlas
Description: Idarubicin (hydrochloride) perturbation in HS-578T cell line (Tahoe Therapeutics)
Set type: drug perturbation
Association: gene-drug perturbation associations by differential expression of gene following drug perturbation
Measurement: gene expression by RNA-seq

Increased expression (100):
- HSPA5 (heat shock protein family A (Hsp70) member 5)
- RPS6 (ribosomal protein S6)
- FTH1 (ferritin heavy chain 1)
- PABPC1 (poly(A) binding protein cytoplasmic 1)
- CALR (calreticulin)
- RPS2 (ribosomal protein S2)
- HMGA2 (high mobility group AT-hook 2)
- HSP90B1 (heat shock protein 90 beta family member 1)
- YBX1 (Y-box binding protein 1)
- CANX (calnexin)
- GOLGA4 (golgin A4)
- NPM1 (nucleophosmin 1)
- COL3A1 (collagen type III alpha 1 chain)
- EEF2 (eukaryotic translation elongation factor 2)
- NFE2L1 (NFE2 like bZIP transcription factor 1)
- SPARC (secreted protein acidic and cysteine rich)
- DSTN (destrin, actin depolymerizing factor)
- TAX1BP1 (Tax1 binding protein 1)
- COL1A1 (collagen type I alpha 1 chain)
- CDH13 (cadherin 13)
- BHLHE40 (basic helix-loop-helix family member e40)
- MYH9 (myosin heavy chain 9)
- TLN1 (talin 1)
- HYCC1 (hyccin PI4KA lipid kinase complex subunit 1)
- COL4A1 (collagen type IV alpha 1 chain)
- TTC3 (tetratricopeptide repeat domain 3)
- RPS8 (ribosomal protein S8)
- IGFBP7 (insulin like growth factor binding protein 7)
- HSPA8 (heat shock protein family A (Hsp70) member 8)
- MAP4 (microtubule associated protein 4)
- LOX (lysyl oxidase)
- PRRC2C (proline rich coiled-coil 2C)
- RND3 (Rho family GTPase 3)
- HSP90AB1 (heat shock protein 90 alpha family class B member 1)
- PPP1R15A (protein phosphatase 1 regulatory subunit 15A)
- GARS1 (glycyl-tRNA synthetase 1)
- EEF1A1 (eukaryotic translation elongation factor 1 alpha 1)
- RPL26 (ribosomal protein L26)
- TMF1 (TATA element modulatory factor 1)
- RPL13A (ribosomal protein L13a)
- EIF1 (eukaryotic translation initiation factor 1)
- TMSB4X (thymosin beta 4 X-linked)
- GNL2 (G protein nucleolar 2)
- SPOCK1 (SPARC (osteonectin), cwcv and kazal like domains proteoglycan 1)
- ELL2 (elongation factor for RNA polymerase II 2)
- THY1 (Thy-1 cell surface antigen)
- ANKRD11 (ankyrin repeat domain 11)
- RPL4 (ribosomal protein L4)
- BRD4 (bromodomain containing 4)
- KIF5B (kinesin family member 5B)
- CCDC80 (coiled-coil domain containing 80)
- CLTC (clathrin heavy chain)
- CFB (complement factor B)
- MLEC (malectin)
- RPL5 (ribosomal protein L5)
- RTN4 (reticulon 4)
- TNKS (tankyrase)
- RSU1 (Ras suppressor protein 1)
- ERRFI1 (ERBB receptor feedback inhibitor 1)
- ALCAM (activated leukocyte cell adhesion molecule)
- RBM39 (RNA binding motif protein 39)
- RABGEF1 (RAB guanine nucleotide exchange factor 1)
- TUBA1B (tubulin alpha 1b)
- MAP1LC3B (microtubule associated protein 1 light chain 3 beta)
- FSTL1 (follistatin like 1)
- CDK13 (cyclin dependent kinase 13)
- HYOU1 (hypoxia up-regulated 1)
- MLF1 (myeloid leukemia factor 1)
- RAB2A (RAB2A, member RAS oncogene family)
- IQGAP1 (IQ motif containing GTPase activating protein 1)
- EIF4H (eukaryotic translation initiation factor 4H)
- BNIP3 (BCL2 interacting protein 3)
- EIF4G1 (eukaryotic translation initiation factor 4 gamma 1)
- TAOK1 (TAO kinase 1)
- MTDH (metadherin)
- OSBPL8 (oxysterol binding protein like 8)
- OS9 (OS9 endoplasmic reticulum lectin)
- TRIP12 (thyroid hormone receptor interactor 12)
- VIRMA (vir like m6A methyltransferase associated)
- OSBP (oxysterol binding protein)
- MSN (moesin)
- TPR (translocated promoter region, nuclear basket protein)
- NSUN6 (NOP2/Sun RNA methyltransferase 6)
- DCAF13 (DDB1 and CUL4 associated factor 13)
- SRRM1 (serine and arginine repetitive matrix 1)
- ADAMTS6 (ADAM metallopeptidase with thrombospondin type 1 motif 6)
- RPS12 (ribosomal protein S12)
- CALD1 (caldesmon 1)
- TPM3 (tropomyosin 3)
- PTTG1IP (PTTG1 interacting protein)
- USP36 (ubiquitin specific peptidase 36)
- RPL36 (ribosomal protein L36)
- PRPF40A (pre-mRNA processing factor 40A)
- AXL (AXL receptor tyrosine kinase)
- HADHA (hydroxyacyl-CoA dehydrogenase trifunctional multienzyme complex subunit alpha)
- ROCK1 (Rho associated coiled-coil containing protein kinase 1)
- PPP2R5E (protein phosphatase 2 regulatory subunit B'epsilon)
- EEF1G (eukaryotic translation elongation factor 1 gamma)
- RPS3 (ribosomal protein S3)
- SF3A1 (splicing factor 3a subunit 1)

Decreased expression (100):
NDRG1, CXCL8, VIM, COL6A3, IGFBP3, IER3, TMSB10, MT2A, F3, PLOD2, FBN1, MARCKS, LDHA, FN1, TIMP3, VEGFA, SLC39A14, B2M, NALF1, ENO1, TENT5A, CD44, SERPINE1, LGALS1, ZBTB20,
IFI6, MTSS1, TMEM165, RUNX1, TRIO, PRELID2, SQSTM1, PTK2, HNRNPA2B1, KIAA1217, GAPDH, TFPI, DLG1, TPM4, GLIS3, VDAC1, RPL35A, PSD3, ACTG1, ST3GAL1, OSMR, LOC112694756, IRF1, ITGB1, IL6,
POTEF, PARP14, SMAD3, PKM, IL6ST, LIMS1, COPB2, RBMS3, RNF213, PNRC1, ACBD3, INTS6, ARRDC3, GFPT2, EGFR, ADM, UBR5, COL6A2, CALM1, EDIL3, STAT1, BNC2, KDM4C, SOD2, ADAM9,
JARID2, FRMD4A, DPYD, ITGAV, PGK1, KDM7A, ICAM1, S100A6, GLRX, GBE1, TIMP1, PRKCE, H3-3B, TAGLN2, RPS24, FBXL7, CAV1, RICTOR, SLC25A37, MGAT5, CLMP, PXDN, APOLD1, PARP8, HMGA1
